Organism: Mus musculus
Source: Enrichr library Drug Perturbations from GEO 2014 (part 2 of 2)
Set type: genes differentially expressed after treatment with a drug or compound
Resource: http://www.ncbi.nlm.nih.gov/geo/

Up-regulated or higher, continued:
6330500D04RIK, DSRB, Enah, Sin3b, Cd47, Prdm5, Skida1, Fndc3a, Grm2, C1ORF226, Rfx1, Lclat1, Dnajb12, D1Ertd259e, ENOSF1, Pax1, Fcrl1, Icam1, Krit1, Azin2, D330005D02Rik, Slc43a3, Ccr5, Pglyrp4, LACM,
Kcnj10, Atp1a1, LOC440434, Pik3r1, Slc60a1, AN1251.2, Rrp15, Myc, Arc, Rsrc1, Arhgef3, Ube2l3, Mllt3, Mmgt1, Styk1, Miox, Rhpn1, Csnk1g3, Ppp1cc, Cpb2, Fbxl4, Crnn, Itfg1, Plbd2, Rae1, Niban2,
Prrg4, Igf2bp1, Upf3a, Rpl32, Dnajc1, Tab2, Eef1b2, Pus3, Emx2, Srsf9, Capza2, GP93, Alkbh2, Dnajb13, Or10am5, C1ORF27, Thg1l, Plac8, Ltv1, Emilin3, Lats1, C4ORF3, Fasn, Ranbp6, Adcy3,
LOC143381, Mta2, Gda, Arf1, Zmynd19, Or7e170, Eme1, Fndc8, Ube2u, Espn, Ppp1r9b, Rapgef3, Fxyd6, Hsf4, Obscn, Frmpd1, Cttn, Runx1t1, Chrna9, Shroom3, Mep1b, Gpr132, MUKE, Ifna6, Abcf2,
Zfp687, Polr3c, Mbl1, Mtdh, Crhr1, 5930403L14Rik, Sphk1, ZNF137, Trim6, Prpf3, Tmem70, Sprr2g, LOC498460, C12ORF51, Ano4, ZNF615, 2810047J09Rik, Cyba, Lat2, Dnajb1, B4galt6, Tent5a, Gmds, YFVGP1, Gtf2e2,
Defa3, Efhb, Iqcc, 4933408N05Rik, Man1a, Slc4a3, DBC1, Cdc42ep5, C10ORF116, Dok4, Pgcka1, TTC30A, Kndc1, D930044I17Rik, Pomp, Mrps11, Tsnax, Cnnm4, Fam222b, Flvcr2, Aimp1, Vstm5, Incenp, Dscam, Peg10,
Idh3b, Ddx28, Ptpn3, Rpap3, Rnf7, 9130004C02Rik, Igfbp4, Rpl35, ACSM2B, DKFZP564N2472, Muc17, Arsa, Alox5ap, Slc52a3, Mbp, Tex15, 9330179A15Rik, Kbtbd7, Nthl1, Zfp777, MLEP2, Alx1, Rtl8a, Traf1, S100a6,
KIAA1211, 1700048J15Rik, Dnajb4, S100A12, Rab21, Cyb561a3, Ndufb11, Fbxo22, Pink1, Samt2b, Acy3, SLR0728, Dusp10, Cdk6, Rrad, Setd1b, Acvr2b, Chst15, Plb1, Malsu1, Lsamp, Taf1b, Itgax, YBAS, ROF,
Mtmr6, Kdsr, Baiap2, Znrf2, Gp1bb, H2bc4, Sfrp5, Tk2, Slc7a9, Armc2, Rad50, Hnrnpab, Heca, Aanat, Mrpl32, Pigyl, Ube2s, Mcpt1, Nppa, Abat, Efhc1, Lgals6, Alpi, Prkcq, Paip2,
Fli1, Ly6g6d, Adcy7, Fkbp14, LOC552912, Gm9747, Sumo1, Epha4, Nphp1, Trnau1ap, Mrps6, Masp1, Cox8c, Cherp, Akr1b8, Mturn, Or6c2b, Als2cl, Glp1r, Etf1, Myd88, Mark3, KIAA1909, Orc2, Zfp593,
Hnrnpk, Cc2d2a, Dennd2a, LP_3448, Acsl5, Dcaf12l2, Pgap3, Rhoa, Rnf170, Lrch1, C78809, Ahctf1, Wdr5b, ZNF553, Trappc1, Ppp1r14b, Cd1d1, Slc35d2, Tubb4b, Slc6a5, Zfand2a, Tnpo1, Mad2l1bp, Tecr, Dpp3,
Ywhaz, BC048507, Hnrnph1, Aqp9, Ptcd1, Dynlrb2, Anxa9, 1600014C10Rik, C1qtnf4, CG1648, Mon2, Ugcg, Gga1, Ung, Hectd1, Mtfr2, Dhx15, Slc25a46, Kprp, OS01G0361800, Etnppl, Gbp4, Srpx2, VOM1R54, Sdha,
Cdk18, Cyc1, Myt1l, Neil1, Ttl, Uso1, Crtc2, Fbxo36, Prkcb, Kif22, Asz1, Spats2, Uba5, OLR801, Epb41l3, RGD1561795, ZNF835, Ranbp1, Agtr1a, Itpa, Pole3, Zfp783, RGD1311756, Csf2rb2, Mmp8,
Ap1m1, OS06G0695500, Slc6a8, Radil, Mapk3, Cenpl, Clk2, Ktn1, OS05G0160000, Kif23, Znf41-ps, Pla2g12a, Hs3st3a1, LOC259308, CCMK, Sh3tc2, Gcc1, C6ORF106, Tram1, Soat1, Polh, Hbb-b2, Rspo2, Steap4, Pole4,
Slc20a1, Pacs1, Mvp, Slc1a3, Slc17a6, St3gal6, Nudcd1, Selenop, Plg, LCE2C, Gapdh, Nbr1, Fam221a, Cd109, Ppip5k2, Ampd2, Rpp14, Ldhc, Aprt, TBPA, Slc22a17, Nxph4, Pbx1, Kcnn1, Ska1,
Creb3l4, Dguok, Tmem232, Pex6, Psd4, Cblb, Arpin, Scaf8, D230040N21Rik, Hap1, Pparg, Pnpla8, Pik3cd, FCY1, Tlcd3a, 4930596D02Rik, Nt5c2, Sort1, Kctd19, Tmem82, Phf2, Kalrn, C1ql3, Neu3, Stbd1,
Pcna, Ttn, 4930526A20Rik, Celf2, Wee1, Dtx3, FAM21C, Fancl, Ccdc70, Tfpt, Crym, RGD1563307, ZNF552, OR7A5, PSH1, Pdxdc1, Ptpn12, Rnase9, OS11G0614500, Zdhhc5, Park7, AY036118, Cenatac, Foxf2, Kat6a,
Gsta3, Snurf, Fsaf1, Rbbp6, Ighv1-53, Dok2, Gria4, Gas7, Scnn1b, C3ORF34, Crybg3, Rpl21, Klhdc8b, Acta2, Alkbh3, Zfp866, Kif11, Agfg1, M-RIP, Gzmg, Hnrnpf, CG32210, LOC100504834, FOXO, Ino80c,
LOC100041077, Ubald2, Atp6v1g3, Vmn1r63, Rnaseh2c, Ranbp9, Gm10825, C2ORF54, FTL, Reps2, Stat5a, Dnajc13, Fnbp4, S100a9, Crim1, LOC380804, Twist1, Rusc1, Ppa1, Lmx1b, Gfod1, Gpi1, Catsperz, Ppcs, Psmf1,
Ubqln4, RIPALPHA, Fbxo38, C11ORF58, OS12G0173400, Ski, Skic2, Nrp1, TP53TG3, Pola1, Mbd1, Mog, Slco2a1, H2ac1, St8sia4, Pkm, Klhl23, Cul5, Exoc5, Epha7, Rgs12, Metap2, Pou4f1, Kcnj14, RPS5L, Ctdsp1, Gip,
Slc29a3, Ncan, LOC241621, Mbtps1, Gpr174, CG11044, AI481772, Il6ra, Snx24, Cwf19l1, Trub2, Tars3, Vps4a, Polr2k, Tpd52, Tlr3, OTTMUSG00000008561, TMEM105, Rab11fip2, BC037032, Rpap1, Aqp8, Dmc1, Tmprss7, Tex55,
Zc2hc1c, Tep1, Cxcl3, Pop4, KIAA0240, Prdm16, Acin1, Shtn1, Snx7, Snrnp27, Ubxn7, Mrpl13, Ylpm1, Galnt10, S100pbp, ALG1_PREDICTED, Epyc, CG31246, Hspb1, Fbxo4, Angptl7, Spi1, Arsk, Dusp18, Pebp1,
Ccdc51, Lamtor4, Notch4, Fam162a, Peg3, Tafa4, Syt5, KIAA1600, Slc6a11, Sumo2, COBS, Ybx1, Enpp7, Ccdc12, Gpr137b, Lsp1, OS09G0115900, Tgfbr3, Stap2, Dtnb, PPP1R2P9, Dis3, Cstf2, Txndc11, Smc5,
Pck1, St7, H2ac12, Prss37, Tbc1d20, Tor2a, Gm8096, Lin9, MGC99813, NUP1, Padi4, Plpp4, E330017L17Rik, Eif2b2, Prom2, Specc1l, C9ORF91, Ivd, Hcrt, Clec5a, Atg16l1, SSX2, Metrnl, Lyzl1, Spag16,
Tsc1, Ap3m1, Zbtb10, Nsun4, Thoc1, Uimc1, Prps2, Paics, Ptprb, Clip1, Ret, Arrdc1, Mcm7, Cabyr, Llgl2, Top2a, C1ORF128, ATG4, Scn4a, Ccdc88a, Slc24a5, Taf6l, Eomes, Timm17b, Or1ad1,
Bub1b, Cryzl1, Hoxa2, Ppig, Srsf5, Tas1r1, Fgfr1op2, OS01G0362800, Fam32a, Cnn2, Lrp4, Arl4c, Cpap, Klhl29, Huwe1, OS08G0382400, OS05G0491100, Fuca1, LOC284561, Aurka, Clps, Polb, Hpgd, Sele, Ctsd,
Or2aj6, Rnf146, Qsox1, Dph2, OS07G0446100, Prss23, OS04G0555700, Elof1, Lig3, Sdhc, Tnni3, Gart, Zfp932, Dhcr24, Mtg2, Trpm1, Mia3, Rpl7l1, Ankib1, Ccdc124, Kitl, 6330549D23Rik, LOC100364769, Ppl, HLA-DPA1,
Cited1, Zfhx4, Camkk2, Nr2f6, Mybbp1a, Col4a6, Wdfy3, ZNF81, Tmem242, Gpc3, Pea15a, Mcrip2, Rab3gap2, Itgb3bp, Atp1b1, Cers5, Cox16, Crppa, Slc7a11, Fam89b, Atg2b, Rab30, Las1l, Agrn, Ctss,
6430706D22Rik, LOC254808, Tcf7l2, Ppp1r3b, Ptpra, 4930447C04Rik, OS03G0841600, Rnaseh1, Pfkfb4, 9930004E17Rik, Ccnd3, Ak8, OS01G0970400, Smc4, Gm29455, Ldlrap1, Cobl, OS04G0613700, 9630041G16Rik, Myh14, Iars1, 4933427D14Rik, Gatm, Wdr73, Mrps26,
Trpc2, Aldh16a1, Myoz3, Erh, Tril, OS04G0512300, Papln, ERVH48-1, Coa4, ARL17, Dnah2, Gstt4, Prkca, Mvd, C2ORF29, Strbp, Sacs, A730032A03Rik, Pkmyt1, Evpl, Ift20, ZNF525, Xbp1, LOC116412, Ube2m,
Gtf2h5, Igsf9, Nrg3os, C17ORF85, Snai1, Or8g53, EPR1, Slc29a1, Ptma, Grik1, Puf60, Pde4dip, Gpat4, Serpinb2, Slc9a1, Cep97, Rps15a, Eci2, Vmn2r115, D030005H02Rik, Acot7, Cep250, 9430098F02Rik, Spinkl, Ppp6r3,
4931432P07Rik, Cfb, Lancl1, GOLGA6L9, 1700040A12Rik, Gclc, Ifi204, Piwil1, Acsf2, Pan3, Slc22a5, Cars1, Rgcc, Ulk4, SCRA, Bcas2, C78515, RGD1307526, Cry1, Gucy2g, Tbx2, AN4406.2, Htatsf1, Adamts9, Ecsit,
Hacd3, Arhgdia, Atf4, 4930564C03Rik, Mrpl52, Rsph9, Nab1, Krt14, Tubg2, Myl12b, D330022A01RIK, Hif1a, Kdm5d, Insm1, LOC100128398, Nipbl, DDR48, Bsn, CG17010, Thoc7, Ndufs4, Dnah5, Bspry, Rmi1, Dbhos,
Fkbp15, Madd, Ap4b1, Rbpms, Ddx59, Naa10, Ssna1, Krt77, Olah, Tcirg1, Kcnip3, Mfap2, Cd84, AI836003, 3110070M22Rik, Sh3gl2, Ppm1b, Cryba4, Sugp1, Jchain, Mtr, Rnf38, Hepacam, Slc1a2, Ankrd27,
Gsc2, B3gat2, Akr1c19, Mogs, Thbs1, Narf, Ap2a1, Egln3, L3mbtl3, Zfp275, Atf5, C1qbp, TPTE2, Cxxc1, LOC499431, Tuba1b, Pex3, Icam5, Ppp1r2, Ppargc1a, Nploc4, Tmem183a, Myo1e, Mall, Gpbar1,
DAPF, Fem1b, Slc19a3, Clasp1, Rcan1, Rpe65, Asph, LOC100288152, Eef1d, Stx16, Rc3h1, Gm815, Myo10, LINC00165, NUDB, Ncoa6, Kat14, Prdx3, KIAA0247, Arpc1a, Thumpd1, Tbkbp1, Dnttip2, Ercc2, C9ORF123,
Slc7a3, Mllt6, Ppp1ca, CG30293, Tnnt1, Top1mt, Lpar1, Pcgf1, Per2, Ptprn2, Wdr54, SPICT, Pvt1, Slc35e3, Myl10, Ldlr, RGD1561916, LOC100190986, Abhd5, Emd, Or2ag18, Cript, Il1f10, ZBED1, Cul1,
Atox1, SLR0695, St3gal4, Dnajb11, Pcyt1a, ZNF674, Lhx2, Mindy2, Clasp2, Fgf5, Ggct, Myb, Lin7b, Matr3, Msh3, Aoah, Mcub, OS11G0105750, DNAPOL-IOTA, Cdc42se1, Rps3, Ephx4, CEACAM8, Popdc3, Best3,
Ppia, Gfm1, Lmod2, Armc1, Hmbs, Fam81a, Itgae, Slc7a15, ZSCAN1, Bambi, St6galnac1, Ppp2ca, Aars1, Ift140, Pcmt1, Spink5, Zfp281, Zfhx3, ENSMUSG00000074477, Fgd6, Slc2a3, Ahr, Rhot2, Exosc3, Lamtor3,
Gsn, Tpm2, Man1c1, Ap3m2, Ccdc40, Cib4, GRE2, Ccdc86, Rbm22, Uba7, Ppm1g, Gm2a, Flt4, QCR8, Gata3os, Scel, Abcc2, Scara3, Lrch3, Sdc1, Cgrrf1, BC046404, Glis3, Dnajc4, Myo18a,
Fads1, Ap2a2, Cutc, LOC344595, Syt17, App, Ear3, Gnpnat1, Siah2, Elf4, Aldh1a2, LOC340107, Six1, Slco4c1, Cdk13, Rbp2, Zbtb24, Cep44, Eif4a3, 2610027K06Rik, ZNF23, Igh-VJ558, Cav1, Napsa, Arl6ip5,
Cct5, Itsn2, Sec63, Cdadc1, CG18213, Tff3, Rigi, CG5217, Ddx18, P3r3urf, Wdr4, Wrap73, Azgp1, Lrrtm4, Dgkd, C22ORF31, Klk1b1, Enpp1, Zdhhc9, Cct4, Gpr26, 9330210C06, L2hgdh, Nlrp12, Cmtm4,
Grb14, Cox10, Grina, Mogat1, C20ORF27, Cdc73, Cct8, Tacc2, Cstb, Tspan3, Pde6d, Tnfrsf1a, Lzts3, Ccnb2, Gnl2, Cers4, Prkaca, Lrrc59, Rnf141, Rasa3, Lypd6b, Vhl, Odf2l, CG3597, Nudt5,
Vps50, Samd11, Psmd13, Actrt3, C4ORF26, Csrp1, Srp14, Pdlim1, Ralgds, Cep63, CTA-221G9.4, Trh, Klhl2, Acat1, Grsf1, Jag1, Smurf2, Tctn3, YCBU, Cep85, Phb2, Or5k17, Or10aa1, Vps37c, OS06G0293500,
ZNF211, Zfp438, Grin2c, Wdfy1, OS03G0853700, Gad1, C1ra, Sh3d19, Sofu1, Pigm, Cenpn, C13ORF45, Prepl, LP_0541, Zfp804a, Tmem150c, Tnrc6b, Rad54b, Sipa1l3, Mef2c, Rgs14, Zwilch, Git2, Syk, Them4,
C7ORF16, LOC628101, Msmo1, Gcat, 4930562F17Rik, Or5b116, Tfrc, Sparc, Arsi, HLA-G, OS03G0608000, Lpp, Pla2g4b, Sema6c, Hnrnpa1, Arhgap1, Sytl1, MRP49, CG9186, 5033423O07Rik, Usp1, Slco3a1, FLJ11292, Kctd17, Hspb2,
TTTY9A, Sbf2, Bcat1, Gnl1, Zbtb8a, Asgr2, Grid2ip, POLR2J4, Glycam1, Vps28, Hesx1, Ccdc28b, Crybg2, Seh1l, KIAA0859, 1700087M22Rik, C9ORF93, Bax, Gpihbp1, Malat1, TCN1, Tor1aip2, Ndufb6, Pln, Pef1,
Snph, LOC647310, Gpc4, Wnk1, Ctnna2, 4933407O12Rik, CG1999, Pemt, BC023814, Serpina3n, Mapk7, Phf1, Ubxn2b, Mynn, Pnisr, Ccnd1, RGD1564855_PREDICTED, Cyp21a1, Ruvbl1, Ptchd1, Vdac2, 9130019P16Rik, 4930473D10Rik, CG1129, Ufc1,
H3c2, Pdilt, G6pc3, Gamt, RGD1305733, Krtap3-1, Rpl31, Phactr1, Snhg1, Otof, Snrnp25, SNAG1_PREDICTED, Scmh1, Tnfsf11, Ptprk, Abca5, Ppp2r2c, Maco1, Smn1, Ercc1, Pof1b, Anapc13, Gpx8, Pcnx2, Tsn,
Lyz2, Atp6ap1, Cyp2b10, Cxcl17, Fam78b, Rps28, Stat3, OS02G0312700, Ccdc88b, Smim11, Rrm2, BCGF1, Pfn1, Mmachc, Surf6, Rbp1, Spart, Polr1g, Sin3a, Tmco4, Cyp1a2, Rab9b, Dpys, KIAA1303, Actn2,
LOC149373, AN3935.2, Dcaf6, Fam174b, Gjc3, Rps26, Wdr46, Rexo4, Cyp2u1, Tmem60, CYHR1, Tapt1, Tardbp, Tmem71, Adh5, LOC401397, LOC100507494, Clk3, Zfyve26, Capn15, Mtus2, LCE2B, Ccnd2, 2210418O10Rik, Gdi2,
LP_0688, Ccdc198, Ubl4b, Aplp2, Htra2, Mre11a, Edem2, Znhit3, Cxcr4, Pole, TR2IT1, Otor, Scarf2, Sgf29, Arhgap28, Ubqln1, Sack1h, Eif1ad, Svil, Psmc1, Ergic3, Rims3, Lrrc8a, SISA, Wwox,
Zfp128, Rnf113a1, Rpa1, Tnfrsf14, Mief1, Jade1, CG10166, Ambp, MXRA5, Clec7a, Panx1, Gtf3c6, Dmxl1, Mypop, Prps1, CG1236, REPA, OS03G0560000, Nup160, Lce3b, Mtrr, Exo5, Psmd6, Arhgap26, Gdf5,
Vcpip1, Ep300, Borcs8, Tom1l2, Dpagt1, Dync1i2, Bdp1, Ankfn1, Accsl, Usp16, Or6c217, Smarcal1, Wfdc2, CG5381, LOC401242, Gphn, Sub1, Rpl7, A930001A20Rik, Efhd1, A730081D07Rik, Gar1, Lpcat4, Grk2, Pla2g4a,
Lce1f, Muc19, Chd6, Gstt1, CG1332, Slc22a14, CG15109, Fastk, Rcbtb1, Tusc2, Cep170, Prdx6b, Rbm8a, Dffa, OS01G0270300, Baz1b, Arid5a, Tektl1, Slc5a2, Gale, Btf3l4, CG9235, Erbb2, Ctrc, Sde2,
Anapc1, Lst1, Anxa4, Pcbp1, Hhat, Plcz1, Ppp1r17, Rabepk, 4930458D05Rik, Tigar, Pcnx3, Cdk10, Areg, Tmem120a, Mapk6, Nudt18, OS01G0647000, Opa1, 1810065E05Rik, Fkbp11, Ntrk3, Cdh1, FLJ26850, Krr1, Grb7,
Tomm20, Zfp683, Ppp2r5a, Dclre1a, Tnfaip6, Zfp24, 6720475M21Rik, Ccdc82, Smc1a, Bdkrb2, Tlnrd1, Nfatc2ip, R3hdml, Pdlim3, YBR242W, Kif6, Sox13, Bbs4, Ctbp2, St6gal1, Rgl3, Timp1, Aff1, Akr1c6, C6ORF130,
RGD1310257, FGD5-AS1, Gdpd5, C14ORF39, Krt6a, Col26a1, Pdcd2, IGHA2, Rab27b, Plcl2, Man1b1, Gpr107, Mrps18b, Gm10216, Slc6a18, Repin1, Ap5m1, Cadps2, Emc1, Stk24, Mpv17l2, Cd99l2, Slc25a14, 2510039O18Rik, Tst,
Mrfap1, Klrb1c, Crb3, Ap3b1, YEBN, Sox9, Rgs19, Nrbp1, Hoxa9, Adk, Alpl, Rec8, Popdc1, Chmp1b2, Rsrp1, BC003266, Mki67, Ppt1, Mcam, Wdr75, Edem1, 4933416O17Rik, Babam1, Actb, Pxdn,
Casp3, Matn2, OS02G0141500, Lgals3, Pllp, Gtf2ird2, Celf4, Mad2l2, Rcc1l, Cep120, 2610528J11Rik, Plcb1, Rnf24, Pds5a, Mif, Rbm20, Tmx1, Clstn2, C9ORF16, Fgfr4, RH4, Cavin3, Phactr2, SLL1330, Xpa,
Rhobtb2, OS03G0595800, Nap1l5, Tamm41, Ndufs8, BC056183, TNCRNA, Galnt3, Ghr, Tmem179b, Mink1, Rbm5, Ccm2, YPT6, Gusb, Noct, Kpna7, Ptpdc1, Slc40a1, Snhg9, Slc6a17, Lrrc56, Dock2, ANXA2P2, Tm4sf4,
Herc1, Iffo2, ARGE, C9ORF69, Aldh2, Nkain4, OLR233, Myo1d, Cdc42bpb, Zbtb32, Tcl1, Rexo2, Slc30a6, Sympk, Dio1, Camk1g, Vasp, Etaa1, Muc5ac, Ccnk, Ifih1, Cfdp1, Ankhd1, AU019278, Col16a1,
Lama5, Arhgap20os, EYA, Rab14, Fermt3, Hnrnpr, Gas1, OS07G0608800, Dph3, Gc, Kcnd3, Ikbkg, Zfp367, Cfap43, OS03G0368900, Or6c215, Fam171a1, Rpl8, Ube3c, Tfap2a, Cd7, Adcy2, Psmd2, Serpinb12, Tesk1,
Nrxn1, LINC00623, Ncf2, Ckmt2, Tbc1d10c, Nubp2, Khk, Ache, Zdbf2, BSG25D, Uck2, Des, Cst7, Ramp2, Xrcc6, Dcxr, Sart3, OS05G0345500, Pdhb, Adora3, Tsc22d4, Thop1, Hgs, Clcn6, Trf,
Nin, Galnt13, Dntt, Hoxb7, Polk, Pde4a, Elovl5, Hadh, Prlr, Bin3, Col2a1, Efna2, Maml1, Pex2, ZNF282, LOC153684, Map2k2, OS02G0690500, Bcl3, Stx3, Vps13b, Zfp36l1, Prune1, Far1, LOC729970,
Nat1, ZNF425, Nr4a2, Zdhhc3, Mrtfa, OS07G0214300, ZNF616, Jun, QUEF, Blk, Snx20, Cep57, Irf2, Nos3, Por, Lrrn2, Cachd1, LOC382653, Ndnf, Sptlc2, Ganab, Cox18, Prm3, Btbd10, Wbp4,
Rnf182, Eif2ak3, Rps6kb2, Chrna10, Tpm3, Zyx, RGD1559552_PREDICTED, Gm5142, Pglyrp3, Flnb, CG15251, Timm17a, Cenpq, Abca8a, Tpra1, Tuba1c, Or13l2, LOC340069, Crhbp, Taf2, Cpxm1, Cnbp, Slc7a5, Myo1b, CG7730,
Pttg1, Gnas, Fndc3b, Ugt3a1, Hdac5, Stxbp4, Pdgfra, Lamtor1, Rilpl2, Nr1h2, Iglv1, Smyd1, Ubtf, OS07G0169600, Nelfa, Nudcd2, Ddx1, C2ORF37, Fxr1, Pspc1, Bcl2l2, Lnpep, Cnih1, Cstf3, Dpp8,
Chfr, Ext2, Cyrib, Aspscr1, Ssx2ip, Htra4, Cks1b, RP6-166C19.11, Tmem45b, Gtf3c3, Mrpl38, Calu, Sulf2, Chek1, Aadac, Or5ak22, Pkp2, Csrp2, Cda, LINC00633, Spp1, Pramel13os, Jpt1, LOC687192, Tars2,
Phlda2, Plod2, DNK, OS06G0638200, Dmtf1, Cwh43, Lhcgr, Flywch1, Sdc3, Tjp3, Tgm2, Slc25a23, Nipal3, 2810416A17Rik, H2bc18, OS03G0659800, Eps8l1, Spata4, Sox6os, Pclo, Rab39b, Ndufa3, Ccdc47, Ston2, PAR5,
Slc1a7, Taf13, Mmrn1, Rab39a, AI197427, Prg4, C3ar1, Sf3b3, Nostrin, Rps2, Nprl2, Pofut2, Clcn5, Polr1b, Rpa2, Gnat2, Fam217b, H6pd, Uqcrh, NETA, Mxd3, Vps36, Dram2, Tmem154, Itgam, Prlhr,
Arsg, S1pr1, Cog1, YKGL, OS05G0410500, Icos, Wdr45, POLO, Ifnab, Samd8, Phyh, Tnip2, LOC502603, Dnaja3, BC061194, Cep83, Map4k5, Angptl1, Mospd4, Kcnk6, Lpin1, Prl2a1, H4c1, C2ORF73, Efl1,
LOC729716, Hhipl2, Sf1, Zeb2, Akap8l, Jpt2, Grik3, Trpm7, Nipsnap2, Or8b55, Mcrs1, Basp1, 4930563M21Rik, Pabpc1, Sugt1, Stard8, LOC440345, Idi1, Bcl9l, Casp7, Mau2, OS06G0154500, Chd1l, Ephx2, Cetn3,
Dysf, 9930012K11Rik, Uggt1, Htr2a, Stim1, Osbpl1a, Arhgap10, Wipi2, E2f1, Ssh3, Pafah1b3, RPL23AP7, Eif4a1, Cnot9, OS04G0127300, Pdcd7, Zfp974, LP_1692, Glo1, MGC114529, Siglecg, Nkiras2, Yeats2, Lamc1, Rabep1,
Ppp2r5e, Rpl19, Eef1a1, Smarca5, Trim33, Bst2, C1ORF183, Psmb3, Taf9, Guk1, VOM2R26, Drc11, Mier1, Slbp, ARTJ, Psen2, Stil, Whr1, Fbxl19, Otub1, Rab3d, Psmb8, Bltp3b, Pik3c3, Nol7,
Rad23a, Plekha5, OTTMUSG00000015160, Ovol2, ZWF1, GM20021, Katnip, Zfp583, Fbxw7, Mknk1, Trit1, Mtmr14, Rps6ka6, St3gal5, Slc19a1, Son, Adam2, C20ORF194, Arhgap12, Npl, Apoc1, Duox1, DKFZP779O175, Gemin4, PEPP,
LP_3281, Rasgef1c, 2810474C18Rik, Cdkn1a, Lap3, Cyb561d2, Zfp819, Brms1l, Ubxn8, Hipk2, Pcsk7, Tmprss13, H1f5, Gpr183, Mmp25, Cnot6, Cacna1a, Cyp27a1, Commd6, Ptpn9, OS08G0547300, Tex22, Trim2, LOC144920, Nlrc3,
Fos, CG31735, Vps54, Dclre1c, Shisa3, Dna2, Glra4, Agk, Il15ra, Tada3, Qars1, Ythdf3, CG10359, Bora, Lpar6, Ints6, Agap1, Nars1, Akt1s1, Sdhaf4, Rpl3l, Ldaf1

Gene set: estradiol mus musculus gpl4134 gse23241 chdir
Study: GSE23241
